Organism: Homo sapiens
Source: Enrichr library LINCS L1000 Chem Pert
Set type: genes differentially expressed after treatment with a drug or compound
Resource: https://clue.io/

Up-regulated or higher (87):
RHOV, OLFML2B, H2BC8, PRODH, ALDH1A2, SLC29A1, SNAP25, ZNF365, ITIH3, BEST2, LDLR, PLSCR2, TRIM38, COCH, ASMT, ZWILCH, CAPN3, SERPINB3, REEP5, MPP3, PLXNB1, DEFB1, RPA1, SLC38A6, PRDM2,
PPP1R13L, LILRA6, KPNA6, PODNL1, SNAPC3, LAX1, RREB1, PIP, LBR, IMPG1, CD59, CDK10, REEP4, EPS8L2, POLR3F, DTNA, RIMS2, RNASEH2A, PLXNB2, CENPS, NQO2, POU3F2, NPRL3, SLC30A10, INPP5B,
IL12A, ECEL1, MDN1, PODXL, ANAPC5, NEU2, PTPN21, PTPN6, DNAH9, SPINK2, SRC, NPTN, TAOK2, SLC38A7, DDX60, GCAT, NPEPL1, RFX1, INHBE, TGM2, CEP57, HAVCR1, AKR1A1, KCNK15, SRPK3,
LIPA, ASS1, GOLPH3, LAG3, ANK2, KARS1, PEA15, IGF1R, ATG12, RAB11FIP2, RPS16, RFPL2

Down-regulated or lower (107):
ABCF3, ACAN, ACAT2, ACOX1, ACOX3, ADRA1D, ADSS2, AOX1, APOC4, ARHGEF9, ARPC4, ARRB2, ASGR2, ASH1L, ATP2B1, ATP8A1, BCAN, BIRC2, BRCA2, BRD4, BZW1, C2, CADM3, CALM1, CAPG,
CCHCR1, CCL18, CCNL1, CDC14A, CDHR1, CDK2, CEACAM1, CHRNG, CIB2, CMC2, CORO1A, CORT, CPNE6, CPOX, CRY2, CXXC1, DBP, DCAF6, DDX19A, DEPDC5, DKC1, DNAJC6, DSG2, DTL, EFHD1,
EGOT, EIF2B2, EPS8, EXTL1, FDFT1, FRZB, GABRG2, GNAS, GNG10, GRN, GTSE1, GYPA, GYS1, GZMK, HCG4, HEG1, HEPH, HHLA1, HLA-DRA, KPLCE, LAMA3, MLLT11, NAXD, NPBWR2, NR0B2,
NR2F6, NUP133, NUS1P3, PCLAF, PMM2, PMP22, PNLIPRP2, POLR1HASP, PROM1, PTGDR, PTK2B, RAB27A, RAP1GAP, RARB, RBM15B, RBM6, RECK, RFC2, RSRP1, TERT, TGFB2, TSPAN4, UBE2J1, VPS28, WDTC1,
ZNF821, ZNF839, ZNF84, ZP2, ZPBP, ZSCAN12, ZYX

Gene list: CPC017 SKB 24H-mrs 1334-10.0
